Gene set: Tacrolimus-134 mg/kg in CMC-Rat-Heart-3d
Species: Rattus norvegicus
Database: Enrichr library DrugMatrix
Set type: genes differentially expressed in rat or human cells and tissues after a compound
Resource: https://ntp.niehs.nih.gov/drugmatrix/

Up-regulated or higher (286):
Abi3bp, Abra, Acadl, Adam15, Adamts9, Adora3, Ak3, Akr1a1, Akr1c14, Amfr, Anpep, Anxa5, Apoo, Arhgap21, Arl2bp, Arrdc2, Asic3, Atf3, Atp5f1c, Atp5po, Atp6v0b, Bach1, Bag3, Baiap2, Bhlhe41,
Brd2, Bri3, Bsg, C1qb, C1qc, Cav1, Cavin3, Cblb, Ccl5, Cd63, Cdv3l1, Cebpd, Chchd3, Chst10, Clu, Col4a1, Col6a1, Col6a3, Copa, Cops9, Cox6a2, Cox7b, Cpd, Cryab, Csrp3,
Ctla2a, Cxcl11, Cyb561, Cyp4b1, Dab2ip, Dapk1, Ddc, Ddx24, Ddx6, Depp1, Dhrs7c, Diaph1, Dock9, Dsp, Ehd2, Eif2s2, Eif4a1, Eif4ebp1, Emc3, Enc1, Enpp2, Esam, Etfb, Ets2, F3,
Faap24, Fabp4, Fam107a, Fkbp5, Fmc1, Folr1, Gabarap, Gadd45a, Gbe1, Gdi2, Glod5, Glul, Gpc1, Gpihbp1, Gstp1, Hdac7, Hectd1, Hip1, Hipk1, Hprt1, Hrg, Hspb6, Hspb8, Ibsp, Id1,
Idh3g, Ifit2, Ifngr1, Igfbp2, Igfbp3, Il2rg, Inhbe, Irf2bpl, Irf9, Ivns1abp, Jade1, Jtb, Kdelr1, Klf4, Klf6, Klf9, Lage3, Lamb1, Laptm4b, Lcp1, Lix1l, Lmcd1, LOC100125365, LOC100910973, LOC120101643,
Lrg1, Lrp1, Ltap1, Ltbp4, Luc7l2, Lyve1, Man1c1, Mdh2, Med1, Mfge8, Mgat3, Mgp, Micos10, Mmp2, Mtus1, Myadm, Mybpc3, Myh9, Mylk3, Napa, Ndufa10l1, Ndufa5, Ndufaf8, Ndufb8, Nedd4,
Nek7, Nid2, Nlgn2, Nme2, Nnt, Nop53, Notch1, Notch2, Nr1d2, Nt5e, Pccb, Pcolce, Pde4dip, Pdia3, Pdk4, Pdlim1, Pecr, Per1, Perp, Phlda1, Pkig, Pklr, Plaat3, Plat, Plcg1,
Pnpla2, Poglut3, Pola2, Popdc2, Postn, Ppp2ca, Ppp3ca, Prps1, Psma4, Psma5, Psma6, Psmb10, Psmb7, Psmb9, Psmc1, Psmc2, Psme1, Ptgr1, Ptp4a3, Pts, Pxdn, Qki, Ramp2, Rapgef5, Rbp1,
Resf1, Retreg1, RGD1561181, Rhoc, Rnaset2, Rnf130, Rock2, Rpl32, Rps10, Rps15, Rps17, Rps19, Rps20, Rps3a, Rps6, RT1-Da, Rtn1, S100a16, S100a4, Scn1b, Selenof, Selenoh, Selenop, Selenow, Sema6b,
Serping1, Sert1, Sertad1, Sesn1, Sgcb, Shank3, Slc25a30, Smad5, Snrpel1, Son, Sorbs1, Sparc, Sparcl1, Spry1, Spsb1, Sptbn1, Srgn, Srrm2, Srsf5, Stat1, Stat3, Stx4, Sub1, Swi5, Tacr1,
Tbca, Tcea3, Tcf4, Tcp11l2, Tgm2, Timp4, Tln1, Tmed2, Tmem252, Tmem256, Tnfrsf12a, Tnfsf12, Tob2, Tpm4, Tpt1, Trappc6a, Tsc22d1, Ttyh3, Tubb5, Txnip, Tyrobp, Ubqln4, Ubr4, Ugp2, Use1,
Usp2, Vegfa, Vegfb, Vim, Vps25, Wbp2, Wipf1, Xirp1, Zeb1, Zfp36, Zfp36l2

Down-regulated or lower (314):
Abhd18 Acaa2 Acads Acadvl Ackr3 Acsl1 Acta1 Actn2 Adprs Afg3l2 Agl Aifm1 Akt2 Alas1 Alas2 Alox15 Anapc5 Ankmy2 Ankrd10 Araf Arid2 Arl6ip5 Atp1b1 Atp2b1 Atp5f1a
Atp5f1d Atp5mc3 Babam1 Bckdhb Bmal1 Bola3 Bpgm Bpnt1 Btbd1 Bzw2 C20h6orf136 C7h8orf82 Ca14 Ca3 Calm2 Calm3 Casq1 Casq2 Cbx5 Ccdc141 Ccdc47 Ccdc51 Ccl6 Ccn3 Ccng1
Cd1d1 Cd74 Cdc5l Cep85 Chordc1 Ciapin1 Cisd1 Cisd3 Cited4 Clpx Cltc Cmc1 Cnn1 Coq3 Cox10 Cox5a Cox7a2l Cox8b Cpt1b Crat Cycs Dars1 Dennd5a Dffa Dlat
Dlc1 Dnaaf9 Dnpep Doc2g Dus1l Dync1li2 Dynll1 Dyrk2 Eci3 Eef1g Efr3a Egln1 Egln3 Ehd4 Eln Emc10 Ephx2 Fads3 Fam162a Fbln5 Fbxw5 Fez2 Fhl1 Fhl2 Fitm1
Fth1 Fuom G0s2 Gja1 Gpx3 Grn Grpel1 Gspt1 Habp4 Hacd1 Hacd2 Hadh Hadhb Hccs Hcfc1r1 Hhatl Hip1r Hk1 Hmga2 Hmgn3 Hnrnpm Hspa5 Hspa8 Hspb3 Hspe1
Htra3 Idh3a Immt Inha Inpp5a Ipo13 Iqsec2 Isca1 Isg20l1 Itga7 Itgb1bp2 Ivd Kcnk3 Kcnt1 Kgd4 Khk Klc1 Klc4 Lamp1 Ldha Ldhal1 Ldhb LOC364802 Lrpprc Lypla2
Macrod1 Maf1 Man2c1 Mavs Mcee Mcrip2 Mdh1 Mfn2 Miga2 Mims1 Mkrn1 Mpc1 Mrfap1 Mrpl11 Mrpl16 Mrpl43 Mrpl45 Mrps12 Mrps16 Mrps18b Mrps25 Mrps30 Mrps5 Mrps7 Mrps9
Mtch2 Mtx2 Myh11 Myl3 Nap1l4 Ndrg4 Ndufb10 Ndufb7 Ndufs7 Ndufv2 Nexn Nfe2l2 Ngdn Nit2 Nptn Nr2f6 Ntmt1 Nudt4 Ola1 Otud4 Oxa1l P4hb Pabir1 Pacsin2 Park7
Pcbp1 Pcsk6 Pcsk7 Pdk1 Pgam1 Pgk1 Pgm2 Phb2 Pitpnb Pkdcc Pla2g5 Plcd3 Pmm2 Pmp22 Pmpca Pmvk Pnrc1 Ppif Ppp1r12c Ppp1r14c Prkar1a Prph Ptgr2 Rack1 Rbbp7
Rbpms Rbpms2 Rcan2 Rhot1 Rnf10 Rnpep Rpl23 Rpsa Rrad Rsad2 Rtl8a Rwdd4 Rxrg Samm50 Scn7a Serf2 Sh3bgr Sirt5 Slc12a7 Slc16a1 Slc25a20 Slc25a3 Slc25a4 Slc30a9 Slc35f5
Slc38a2 Slc4a3 Sln Smpd1 Snrnp27 Sod1 Spink8 Src St3gal6 Stard7 Stn1 Sts Suclg1 Sugp2 Tagln Tcp1 Tfam Tfrc Tigar Timm10 Timm13 Timm17a Timm21 Timm44 Tle5
Tmcc2 Tmem126a Tmem134 Tmem14c Tmem38a Tmem41a Tmem50b Tmem65 Tnni3 Tns1 Tomm22 Tpm1 Tpm2 Trap1 Trim35 Tsc22d4 Tsen34 Tspan12 Tspan3 Ttn Tuba1b Tubb4b Ube2j2 Ubqln1 Ucp1
Unc119 Uqcrc2 Usp28 Vdac2 Vdac3 Vps4a Wdr1 Wdr18 Wdr83os Wsb2 Ybx3 Ywhah Zbtb7a Zfp36l1
